Organism: Homo sapiens
Source: Harmonizome dataset SILAC Phosphoproteomics Signatures of Differentially Phosphorylated Proteins for Gene Perturbations
Set type: gene perturbation
Association: protein-gene associations by differential phosphorylation of protein following genetic perturbation of cells
Measurement: protein phosphorylation by SILAC

Increased phosphorylation (88):
CCT8, PTPRA, HGS, ANXA11, LAX1, HSPA14, DYRK1B, PHLDB3, MPZL1, TEC, PGM1, PTPN11, TRIM25, DNAJB1, STAM2, H4C16, ERBIN, CD3E, CLTC, DPYSL2, CASKIN2, R3HCC1L, ATP1A1, ANXA2, TMIGD2,
PIK3AP1, DDX3X, RAPGEF2, ACP1, CALM1, FLNB, LDHA, PKM, SIT1, PECAM1, EIF3M, HNRNPU, CYFIP1, GOLGA5, CD3G, HNRNPH3, PKP4, LCK, ENO2, TXNRD1, FYB1, PRP4K, ITSN2, DOK1, GDI2,
HSP90AB1, H2BC21, TSG101, ADAM9, PAG1, RAN, LY9, ACTA1, SKAP1, G6PD, DYRK1A, ARHGEF2, EEF1A1, FER, ELP3, LDHB, CD247, ZAP70, TUBA4A, RPL4, PARD3, PGAM1, ADA, MAPK1, KIRREL1,
EPHA3, GAB2, TUBB, SDCBP, AHCY, CGN, GSK3B, CRKL, CD84, UBASH3B, ITGB1, FYN, ZDHHC17

Decreased phosphorylation (16):
ACTR10, ATP1A3, BDH1, BMF, CD3D, CD5, CD7, CD82, DOK2, ITK, LAT, MSL2, OGN, PLCG2, SLAMF6, WAS

Gene list: 3min_cross-link_ZAP-70_null vs reconstituted_Jurkat (Human) [19605366]
Study: PMID:19605366
